Gene set: Locuses With Increased DNA Methylation In Limbic Lobe Region Of HD Vs Control GSE72778
Species: Homo sapiens
Database: Enrichr library HDSigDB Human 2021
Study: GSE72778
Set type: gene signatures collected for Huntington's disease research
Resource: https://www.hdinhd.org/

Genes (33):
- ADGRL3 (adhesion G protein-coupled receptor L3)
- ARL4A (ARF like GTPase 4A)
- CISD1 (CDGSH iron sulfur domain 1)
- DDX24 (DEAD-box helicase 24)
- DLL1 (delta like canonical Notch ligand 1)
- DNAJB9 (DnaJ heat shock protein family (Hsp40) member B9)
- FAM221A (family with sequence similarity 221 member A)
- GLOD4 (glyoxalase domain containing 4)
- HIGD1A (HIG1 hypoxia inducible domain family member 1A)
- IFI27 (interferon alpha inducible protein 27)
- IFI27L1 (interferon alpha inducible protein 27 like 1)
- IFI27L2 (interferon alpha inducible protein 27 like 2)
- IPMK (inositol polyphosphate multikinase)
- KLF16 (KLF transcription factor 16)
- MGMT (O-6-methylguanine-DNA methyltransferase)
- MPPED1 (metallophosphoesterase domain containing 1)
- MRM3 (mitochondrial rRNA methyltransferase 3)
- NPY (neuropeptide Y)
- PDE3B (phosphodiesterase 3B)
- PGGT1B (protein geranylgeranyltransferase type I subunit beta)
- PPHLN1 (periphilin 1)
- PPP2CB (protein phosphatase 2 catalytic subunit beta)
- PSMA1 (proteasome 20S subunit alpha 1)
- PTPRN2 (protein tyrosine phosphatase receptor type N2)
- RGS6 (regulator of G protein signaling 6)
- RIBC2 (RIB43A domain with coiled-coils 2)
- RPL37 (ribosomal protein L37)
- RPS19 (ribosomal protein S19)
- SMC1B (structural maintenance of chromosomes 1B)
- SOX12 (SRY-box transcription factor 12)
- SRP9 (signal recognition particle 9)
- XK (X-linked Kx blood group antigen, Kell and VPS13A binding protein)
- ZCRB1 (zinc finger CCHC-type and RNA binding motif containing 1)
